Gene list: CRCGN009_HEPG2_24H:J17
Species: Homo sapiens
Database: Harmonizome dataset Carcinogenome Chemical Perturbation Carcinogenicity Signatures
Description: DMSO perturbation at 24 h in HEPG2 (Carcinogenome)
Set type: small molecule perturbation
Association: gene-small molecule perturbation associations by differential expression of gene following small molecule perturbation
Measurement: gene expression by L1000 assay

Increased expression (34):
INPP4B LCN2 TIAM1 MLLT11 TAC4 RPL39L BZW2 NR1H2 P4HTM BACE2 CHMP6 UBQLN2 MAP7 CCL2 CBR3 CXCR4 ADRB2 CASP10 GPER1 RAB21 CORO1A CHN1 RPS6KA1 OLFML2A CRTAP
NFATC4 TSPAN6 RPA3 DYRK3 SFTPB IQGAP1 FXYD1 NUDT18 TBXA2R

Decreased expression (20):
TLR4 TRIB3 LDHD TUBB6 IARS2 MRPS2 LOC124907782 RPIA HERPUD1 PCCB MAPK13 NGRN RALA CCNB2 FDFT1 SNX11 PLA2G15 PRELID3A TCEAL4 TIPRL
